Gene set: Adenosine_NCI-H23
Species: Homo sapiens
Database: Harmonizome dataset Tahoe Therapeutics Tahoe 100M Perturbation Atlas
Description: Adenosine perturbation in NCI-H23 cell line (Tahoe Therapeutics)
Set type: drug perturbation
Association: gene-drug perturbation associations by differential expression of gene following drug perturbation
Measurement: gene expression by RNA-seq

Increased expression (100):
AKAP12, HSP90AB1, TXNRD1, EEF2, YBX3, ITGB1, GRAMD1B, TPM3, EEF1A1, POTEF, MYH9, TPI1, POLR2A, KPNA4, HSP90AA1, ERRFI1, ITGA2, DOCK5, TM4SF1, BRD2, ATP11A, SYNCRIP, KRT18, CDK17, CCNL1,
EGR1, PITPNC1, MT2A, PFN1, HSPA8, STC1, ELL2, HNRNPA1, MEF2D, WWOX, PNN, BNIP3L, LATS2, RRM2, VMP1, ACTN1, UBAP2L, PABPC1, PRRC2C, PHC2, KLF7, ZFP36L1, CTTN, SET, NR4A3,
FLNA, SLC4A7, RAB7A, PDE10A, ANXA5, SFPQ, EIF3A, RPL3, DNAJC5, SRRM2, CALD1, MSN, LDHA, SYNE2, UBR4, DDX5, MSH6, MARCHF4, CSDE1, ACTR3, PTPRF, PTPN12, DNMBP, UBE2D3, NCAPG2,
DDAH1, KMT2D, SNX9, RNF145, PRPF8, TLN1, YBX1, CEP250, IQGAP3, HIVEP2, IL6ST, SNRNP200, TBK1, GBE1, FUS, RBM25, EML4, MAPK8, SPRED2, PRRC2A, LUZP1, EIF4G2, ATP13A3, EIF4A1, FOXM1

Decreased expression (100):
- HSPA5 (heat shock protein family A (Hsp70) member 5)
- HSP90B1 (heat shock protein 90 beta family member 1)
- GAPDH (glyceraldehyde-3-phosphate dehydrogenase)
- TAS2R14 (taste 2 receptor member 14)
- RPL37 (ribosomal protein L37)
- RPL35A (ribosomal protein L35a)
- ZBTB20 (zinc finger and BTB domain containing 20)
- ZCCHC7 (zinc finger CCHC-type containing 7)
- SCD (stearoyl-CoA desaturase)
- AHNAK (AHNAK nucleoprotein)
- CANX (calnexin)
- PTMA (prothymosin alpha)
- ASH1L (ASH1 like histone lysine methyltransferase)
- GOLGB1 (golgin B1)
- EIF1 (eukaryotic translation initiation factor 1)
- MYL12A (myosin light chain 12A)
- USP34 (ubiquitin specific peptidase 34)
- TPT1 (tumor protein, translationally-controlled 1)
- VIM (vimentin)
- MTHFD1L (methylenetetrahydrofolate dehydrogenase (NADP+ dependent) 1 like)
- GFPT1 (glutamine--fructose-6-phosphate transaminase 1)
- KCNMA1 (potassium calcium-activated channel subfamily M alpha 1)
- FBXO11 (F-box protein 11)
- RAB10 (RAB10, member RAS oncogene family)
- KDM3A (lysine demethylase 3A)
- GNAS (GNAS complex locus)
- AFF3 (ALF transcription elongation factor 3)
- RSF1 (remodeling and spacing factor 1)
- MBD5 (methyl-CpG binding domain protein 5)
- NCOA7 (nuclear receptor coactivator 7)
- AEBP2 (AE binding protein 2)
- SRP72 (signal recognition particle 72)
- HMGA2 (high mobility group AT-hook 2)
- GNB1 (G protein subunit beta 1)
- PRH1 (proline rich protein HaeIII subfamily 1)
- N4BP2L2 (NEDD4 binding protein 2 like 2)
- AGO3 (argonaute RISC catalytic component 3)
- RPS8 (ribosomal protein S8)
- ERC1 (ELKS/RAB6-interacting/CAST family member 1)
- BBX (BBX high mobility group box domain containing)
- RPL32 (ribosomal protein L32)
- RPS24 (ribosomal protein S24)
- MKLN1 (muskelin 1)
- RPL37A (ribosomal protein L37a)
- RPS27A (ribosomal protein S27a)
- RPS29 (ribosomal protein S29)
- RPL26 (ribosomal protein L26)
- ZNF609 (zinc finger protein 609)
- NBEAL1 (neurobeachin like 1)
- AP3B1 (adaptor related protein complex 3 subunit beta 1)
- RPS25 (ribosomal protein S25)
- PARP14 (poly(ADP-ribose) polymerase family member 14)
- WNT2B (Wnt family member 2B)
- IARS1 (isoleucyl-tRNA synthetase 1)
- CAMKMT (calmodulin-lysine N-methyltransferase)
- CDK13 (cyclin dependent kinase 13)
- MAP4 (microtubule associated protein 4)
- UBE3C (ubiquitin protein ligase E3C)
- KDM4B (lysine demethylase 4B)
- RPL38 (ribosomal protein L38)
- RYR3 (ryanodine receptor 3)
- SUPT3H (SPT3 homolog, SAGA and STAGA complex component)
- NPM1 (nucleophosmin 1)
- INTS6 (integrator complex subunit 6)
- RPS15 (ribosomal protein S15)
- S100A10 (S100 calcium binding protein A10)
- GOLGA4 (golgin A4)
- RABGAP1L (RAB GTPase activating protein 1 like)
- EHBP1 (EH domain binding protein 1)
- VDAC1 (voltage dependent anion channel 1)
- GPATCH2L (G-patch domain containing 2 like)
- DNAJA1 (DnaJ heat shock protein family (Hsp40) member A1)
- LMAN1 (lectin, mannose binding 1)
- ZBTB1 (zinc finger and BTB domain containing 1)
- HLA-B (major histocompatibility complex, class I, B)
- PYGL (glycogen phosphorylase L)
- RPL31 (ribosomal protein L31)
- ARL6IP1 (ARL6 interacting reticulophagy regulator 1)
- RPLP1 (ribosomal protein lateral stalk subunit P1)
- TFPI2 (tissue factor pathway inhibitor 2)
- ARFGEF2 (ARF guanine nucleotide exchange factor 2)
- LRRC23 (leucine rich repeat containing 23)
- SHANK2 (SH3 and multiple ankyrin repeat domains 2)
- RPS16 (ribosomal protein S16)
- BIRC6 (baculoviral IAP repeat containing 6)
- RPL30 (ribosomal protein L30)
- TPTEP2-CSNK1E (TPTEP2-CSNK1E readthrough)
- PDIA5 (protein disulfide isomerase family A member 5)
- ARMH4 (armadillo like helical domain containing 4)
- RAB1A (RAB1A, member RAS oncogene family)
- DENND5B (DENN domain containing 5B)
- PDIA4 (protein disulfide isomerase family A member 4)
- ANKHD1 (ankyrin repeat and KH domain containing 1)
- HLA-E (major histocompatibility complex, class I, E)
- TTC3 (tetratricopeptide repeat domain 3)
- TAOK1 (TAO kinase 1)
- TTC17 (tetratricopeptide repeat domain 17)
- TFCP2 (transcription factor CP2)
- GOLGA3 (golgin A3)
- KIAA1328 (KIAA1328)
